# CPC013 HEPG2 6H-BRD-A81530502-10.0

Organism: Homo sapiens
Source: Enrichr library LINCS L1000 Chem Pert
Set type: genes differentially expressed after treatment with a drug or compound
Resource: https://clue.io/

Up-regulated or higher (68):
- AAK1 (AP2 associated kinase 1)
- ABCA4 (ATP binding cassette subfamily A member 4)
- ACO2 (aconitase 2)
- ACSL1 (acyl-CoA synthetase long chain family member 1)
- ACTL7A (actin like 7A)
- ACVR1 (activin A receptor type 1)
- ADH5 (alcohol dehydrogenase 5 (class III), chi polypeptide)
- AKR1C1 (aldo-keto reductase family 1 member C1)
- APOC4 (apolipoprotein C4)
- APOE (apolipoprotein E)
- ARHGAP19 (Rho GTPase activating protein 19)
- ARHGAP35 (Rho GTPase activating protein 35)
- ARL4C (ARF like GTPase 4C)
- ASH1L (ASH1 like histone lysine methyltransferase)
- ATG5 (autophagy related 5)
- ATP6V1D (ATPase H+ transporting V1 subunit D)
- ATRX (ATRX chromatin remodeler)
- BCLAF1 (BCL2 associated transcription factor 1)
- BIRC2 (baculoviral IAP repeat containing 2)
- C19orf53 (chromosome 19 open reading frame 53)
- CASP10 (caspase 10)
- CD300A (CD300a molecule)
- CD3E (CD3 epsilon subunit of T-cell receptor complex)
- CD55 (CD55 molecule (Cromer blood group))
- CEP76 (centrosomal protein 76)
- COLGALT2 (collagen beta(1-O)galactosyltransferase 2)
- DCAF11 (DDB1 and CUL4 associated factor 11)
- EDDM3B (epididymal protein 3B)
- EFCAB11 (EF-hand calcium binding domain 11)
- EHD1 (EH domain containing 1)
- EPS8L2 (EPS8 signaling adaptor L2)
- ERAL1 (Era like 12S mitochondrial rRNA chaperone 1)
- FAM135A (family with sequence similarity 135 member A)
- FGA (fibrinogen alpha chain)
- FLJ42627 (uncharacterized LOC645644)
- GADD45B (growth arrest and DNA damage inducible beta)
- GHR (growth hormone receptor)
- GM2A (ganglioside GM2 activator)
- GRN (granulin precursor)
- GRTP1 (growth hormone regulated TBC protein 1)
- GTF2H3 (general transcription factor IIH subunit 3)
- HEMK1 (HemK methyltransferase 1, mitochondrial release factors N(5)-glutamine)
- HLF (HLF transcription factor, PAR bZIP family member)
- HLTF (helicase like transcription factor)
- ID4 (inhibitor of DNA binding 4)
- INVS (inversin)
- ITSN1 (intersectin 1)
- KAZALD1 (Kazal type serine peptidase inhibitor domain 1)
- KIR2DS5 (killer cell immunoglobulin like receptor, two Ig domains and short cytoplasmic tail 5)
- NKAPD1 (NKAP domain containing 1)
- NPM1 (nucleophosmin 1)
- PLCE1 (phospholipase C epsilon 1)
- PLS1 (plastin 1)
- PSG3 (pregnancy specific beta-1-glycoprotein 3)
- PSMA7 (proteasome 20S subunit alpha 7)
- RHOV (ras homolog family member V)
- RNF34 (ring finger protein 34)
- SLC2A6 (solute carrier family 2 member 6)
- SLC5A6 (solute carrier family 5 member 6)
- TANK (TRAF family member associated NFKB activator)
- TCP11L1 (t-complex 11 like 1)
- TIMCC (TIM double twin CX3C motif chaperone)
- TLCD3A (TLC domain containing 3A)
- UGDH (UDP-glucose 6-dehydrogenase)
- USP22 (ubiquitin specific peptidase 22)
- ZC3H7B (zinc finger CCCH-type containing 7B)
- ZNF821 (zinc finger protein 821)
- ZWINT (ZW10 interacting kinetochore protein)

Down-regulated or lower (28):
ABCE1, ABCG1, ACOT13, AHCYL2, ANXA2P2, ASB1, CD47, CDC42, CDKL5, CRB1, DAXX, FKBP4, HSPA13, IGHM, ITCH, ITGB5, KLHL22, LDB3, MYL9, NEU2, OXCT1, PTPN21, SEC61A2, SLC27A3, SNTB2,
TM4SF1, TMEM109, ZNF586
